# BRD-K49865102_PD-0325901_HS578T_24_h_0.04_um

Organism: Homo sapiens
Source: Harmonizome dataset LINCS L1000 CMAP Signatures of Differentially Expressed Genes for Small Molecules
Set type: small molecule perturbation
Association: gene-small molecule associations by differential expression of gene following small molecule perturbation
Measurement: gene expression by L1000 assay

Increased expression (120):
1060P11.3, ABHD4, ABLIM1, ADA, AKR1C3, ALDH1A2, ANXA4, ARHGEF3, ARID5B, ARMCX6, ASPN, ASS1, ATF3, ATP1B1, ATP2B4, BCL2A1, BEX3, BST2, CA12, CD14, CD300A, CD47, CD58, CEBPD, CHI3L1,
CRABP2, CRYAB, CSRP1, CYB561, DCN, DDR1, DSP, DUSP10, DUSP22, ELOVL5, FABP4, FAM8A1, FLRT3, FOLR1, FTH1, G0S2, GADD45B, GBP2, GOLGA8A, GPX3, GSTM3, H2AC6, H2BC5, HBD, HSPB8,
IFI27, IFITM1, IFITM2, IFT57, IL32, ISG15, KCNH2, KRT14, KRT18, KRT23, LAMA3, LAMC2, LDLR, LEPR, LUM, MAGED2, MAOB, MEIS2, MKNK1, MME, MN1, MSMO1, MT1M, MTSS1, NDRG1,
NEFH, NQO2, NUPR1, NXN, OXTR, PAWR, PDIA5, PENK, RASGRP1, RBP1, RCN1, REEP1, RGCC, RHOB, RHOQ, RNASE1, RRAGD, S100A8, SCD, SCGB2A2, SELENBP1, SELENOP, SLC11A2, SLC1A4, SLC25A4,
SLC30A1, SLC38A1, SLC7A11, SNX11, SORBS2, SPON2, SPP1, ST6GAL1, STC2, SULT1C2, TNS1, TPD52L1, TSC22D3, TSPAN7, VPS28, VWA8, XIST, YPEL5, ZMYM2, ZNF423

Decreased expression (118):
- AKR1B10 (aldo-keto reductase family 1 member B10)
- ASF1B (anti-silencing function 1B histone chaperone)
- AURKB (aurora kinase B)
- BRCA1 (BRCA1 DNA repair associated)
- CANT1 (calcium activated nucleotidase 1)
- CCNA2 (cyclin A2)
- CCNB1 (cyclin B1)
- CCND1 (cyclin D1)
- CCNF (cyclin F)
- CDC25A (cell division cycle 25A)
- CDC45 (cell division cycle 45)
- CDCA3 (cell division cycle associated 3)
- CDCA4 (cell division cycle associated 4)
- CDK1 (cyclin dependent kinase 1)
- CDKN2C (cyclin dependent kinase inhibitor 2C)
- CENPU (centromere protein U)
- CHAF1A (chromatin assembly factor 1 subunit A)
- CHEK2 (checkpoint kinase 2)
- CKS1B (CDC28 protein kinase regulatory subunit 1B)
- CLTB (clathrin light chain B)
- COPS7A (COP9 signalosome subunit 7A)
- CRISP3 (cysteine rich secretory protein 3)
- CRYBG1 (crystallin beta-gamma domain containing 1)
- CSGALNACT1 (chondroitin sulfate N-acetylgalactosaminyltransferase 1)
- CXCL8 (C-X-C motif chemokine ligand 8)
- DCK (deoxycytidine kinase)
- DDX3Y (DEAD-box helicase 3 Y-linked)
- DHFR (dihydrofolate reductase)
- DHRS2 (dehydrogenase/reductase 2)
- DKK1 (dickkopf Wnt signaling pathway inhibitor 1)
- DNAJC9 (DnaJ heat shock protein family (Hsp40) member C9)
- DTL (denticleless E3 ubiquitin protein ligase adapter)
- DUOX2 (dual oxidase 2)
- DUSP6 (dual specificity phosphatase 6)
- DUT (deoxyuridine triphosphatase)
- EIF5A (eukaryotic translation initiation factor 5A)
- EMP1 (epithelial membrane protein 1)
- ENC1 (ectodermal-neural cortex 1)
- ERAP2 (endoplasmic reticulum aminopeptidase 2)
- EREG (epiregulin)
- ETV1 (ETS variant transcription factor 1)
- F2RL1 (F2R like trypsin receptor 1)
- FABP5 (fatty acid binding protein 5)
- FABP7 (fatty acid binding protein 7)
- FANCI (FA complementation group I)
- FEN1 (flap structure-specific endonuclease 1)
- FOSL1 (FOS like 1, AP-1 transcription factor subunit)
- FOXM1 (forkhead box M1)
- GINS1 (GINS complex subunit 1)
- GINS2 (GINS complex subunit 2)
- H2AX (H2A.X variant histone)
- HJURP (Holliday junction recognition protein)
- HMGA1 (high mobility group AT-hook 1)
- IFRD2 (interferon related developmental regulator 2)
- IL1R2 (interleukin 1 receptor type 2)
- ITGB1BP1 (integrin subunit beta 1 binding protein 1)
- JADE2 (jade family PHD finger 2)
- KIF18B (kinesin family member 18B)
- KIFBP (kinesin family binding protein)
- KRT6B (keratin 6B)
- LIG1 (DNA ligase 1)
- LOC283683 (uncharacterized LOC283683)
- MAFF (MAF bZIP transcription factor F)
- MCM10 (minichromosome maintenance 10 replication initiation factor)
- MCM2 (minichromosome maintenance complex component 2)
- MCM3 (minichromosome maintenance complex component 3)
- MCM4 (minichromosome maintenance complex component 4)
- MCM5 (minichromosome maintenance complex component 5)
- MCM6 (minichromosome maintenance complex component 6)
- MCM7 (minichromosome maintenance complex component 7)
- MELK (maternal embryonic leucine zipper kinase)
- MSH2 (mutS homolog 2)
- MUC5AC (mucin 5AC, oligomeric mucus/gel-forming)
- MYBL1 (MYB proto-oncogene like 1)
- NEMP1 (nuclear envelope integral membrane protein 1)
- NET1 (neuroepithelial cell transforming 1)
- NETO2 (neuropilin and tolloid like 2)
- NPTX1 (neuronal pentraxin 1)
- NPTX2 (neuronal pentraxin 2)
- NUP85 (nucleoporin 85)
- PCLAF (PCNA clamp associated factor)
- PCNA (proliferating cell nuclear antigen)
- PCSK1 (proprotein convertase subtilisin/kexin type 1)
- PDE4B (phosphodiesterase 4B)
- PLAU (plasminogen activator, urokinase)
- PRC1 (protein regulator of cytokinesis 1)
- PRIM1 (DNA primase subunit 1)
- PSCA (prostate stem cell antigen)
- RAD51AP1 (RAD51 associated protein 1)
- RAD9A (RAD9 checkpoint clamp component A)
- RANBP1 (RAN binding protein 1)
- RFC2 (replication factor C subunit 2)
- RFC3 (replication factor C subunit 3)
- RFC5 (replication factor C subunit 5)
- RNASEH2A (ribonuclease H2 subunit A)
- RRM1 (ribonucleotide reductase catalytic subunit M1)
- RRM2 (ribonucleotide reductase regulatory subunit M2)
- S100P (S100 calcium binding protein P)
- SERPINB2 (serpin family B member 2)
- SLC16A3 (solute carrier family 16 member 3)
- SLC20A1 (solute carrier family 20 member 1)
- SPRY2 (sprouty RTK signaling antagonist 2)
- SRSF7 (serine and arginine rich splicing factor 7)
- STC1 (stanniocalcin 1)
- STX1A (syntaxin 1A)
- TACC3 (transforming acidic coiled-coil containing protein 3)
- TFAM (transcription factor A, mitochondrial)
- TFPI2 (tissue factor pathway inhibitor 2)
- TIMELESS (timeless circadian regulator)
- TLR4 (toll like receptor 4)
- TNPO1 (transportin 1)
- TOP2A (DNA topoisomerase II alpha)
- TSPAN8 (tetraspanin 8)
- TSPYL5 (TSPY like 5)
- TYMS (thymidylate synthetase)
- UBE2E3 (ubiquitin conjugating enzyme E2 E3)
- VRK1 (VRK serine/threonine kinase 1)
- ZWINT (ZW10 interacting kinetochore protein)
